Organism: Homo sapiens
Source: Enrichr library LINCS L1000 Chem Pert
Set type: genes differentially expressed after treatment with a drug or compound
Resource: https://clue.io/

Up-regulated or higher (84):
AFF1, ALDH9A1, ALDOA, AP1S1, ATP2A3, CA4, CCL17, CDC45, CEP104, CFAP68, CLEC1B, CMAS, CNOT3, CNOT8, DKFZP434A062, EI24, ELF5, ENTREP3, EVI5, FBXO9, FUBP1, GCLC, GP6, GRIK1, GYS1,
HDAC6, HNRNPA3, HUNK, HUS1, IDUA, IFI44L, IL13RA1, IL22RA1, IL27RA, ITCH, JMJD7, JUN, KAZALD1, KCNJ12, KCNMA1, KDM6A, KERA, KIF22, KRT5, LAMP2, LILRB3, LMX1B, MAP2K2, MAPKBP1, MEIS3P1,
MFNG, MTMR7, NBR1, NCR3, NPHS1, NPHS2, NPTN, NR0B1, NR0B2, NR4A3, NRIP3, NSUN6, PHC1, PIH1D1, PPFIBP2, PPIA, PPP1R13L, PRAMEF11, PRPF18, PTPN21, PWP1, RAD50, SLC27A3, SYNRG, TAF1A,
TAPBPL, TBC1D9B, TCF12, TJAP1, TM9SF1, TRPM3, ZNF329, ZNF821, ZNF83

Down-regulated or lower (63):
AAGAB ABCC5 ABHD2 ABHD5 ADRA1A ALDH6A1 AQP1 AQP7 ARHGAP25 ARHGAP28 ARID5B ARRB2 ASXL2 ATF7IP ATP13A3 ATP1A1 ATXN7L1 B3GALT1 B4GALT7 BBS4 BNC2 BTC C2 CACNB1 CALM1
CALR CCHCR1 CCL18 CDC42EP2 CDC42EP4 CENPM CENPS CEP135 CEP85 CHP2 CLDN7 CLEC4M COL4A3 CREB3L1 CREBBP CREBZF CROCC CYP1A1 DEPDC5 DKC1 DNAI2 DNAJC22 EHD1 ESS2 FANCI
H4C4 HCG4 HEG1 HLA-DMA IKBKB IKBKE LAMP5 NPC1 PTPN1 SFN SMNDC1 STK10 YJU2

Set: CPC009 HA1E 6H-BRD-K14939371-10.0
